Organism: Mus musculus
Source: Enrichr library RNAseq Automatic GEO Signatures Mouse
Set type: genes differentially expressed between conditions of a GEO RNA-seq study

Up-regulated or higher (249):
Gm3362, Stra6, Hs3st1, Arl2bp, Gmeb2, Rpl35rt, Npnt, Gm42525, Spag5, Olfm2, Rpl9-ps3, Tspan2, Slc6a11, Cnp, Dcst1, Gm57858, Tlcd3b, Hcfc1r1, Ckap4, RP24-160I20.1, Smim1, Trpc6, Pagr1a, Megf11, Gm16867,
Kash5, D130007C19Rik, Pde1c, Idi2, Mei1, Ca15, N4bp2, Gm2810, Gm12338, Ppp1r14b, Msto1, Rpl18a, Alms1-ps2, Rad52, Tmem229a, Gm5798, Elk1, Ormdl2, Gm14776, Rnf26, Hacd1, Gm18716, Fkbp2, Brd9, Nupr1,
GM11518, Lamtor3l, Sprn, Plp1, Ndrg1, Slc7a8, Acadl, B4galt7, Angptl1, Eif4ebp3, Fgfr2, Slc12a4, Ksr1, Adcyap1r1, Gm20438, 2810459M11Rik, Zdhhc20, Plagl1, Lrrc71, Gm6170, Gpr162, Ptpn21, Gm28557, RP23-221P20.2, Ermn,
Gabpb1, Smo, Sell, Gabra1, Rpp38, Usp13, Ypel4, Aebp1, 2210017I01Rik, Kctd5, Cyth4, Gpr119, Sigirr, Fdx2, Wdr6, Gm5863, Zbed3, Gm10250, 1110032F04Rik, Gm43680, Rdh13, Sfrp1, Rps27rt, Zbtb7b, Gldc,
9930111J21Rik1, Asic2, Klhl5, Dpp10, Yipf2, Lrrc3b, Rab43, Nhsl3, Rbm8a2, Ms4a4b, Zscan30, Ccdc180, Nek3, Htt, Gm5177, Hsf1, Dnah12, Semp2l1, Grin2c, Msantd1, Fam124a, Ano10, Galnt6, 4930529C04Rik, Lhpp,
Rgsl1, Nkiras2, Atg9b, Pik3r5, Sfrp4, Gm4767, Gpr37, Sh2b2, Pex5l, Kcnj9, Nme4, Mal, Nelfb, Zfp488, Snx31, Gm3650, Gm7694, Lin7c, Drc5, Kcnt2, Ccdc69, Gemin7, Rbm47, B2m, Rasal1,
Tmem254, Mvb12b, Gng12, RP23-253I14.4, Gm10273, Ipcef1, Arhgap8, Setd6, Limd2, Ccdc57, Rpl36-ps12, Lcat, Fgd3, Gabrg1, B3gat3, Pcsk6, Gm14293, Cdk14, Gm43302, H2-M5, Amigo2, Slc38a7, Ca14, Ttc9b, Arhgef26,
Kif19a, Rras, Plod2, Grip2, Ccdc86, Ap1s3, Dhcr7, Lpar1, Ackr1, Kcnj10, Gm43493, Rpgrip1, Gm3002, Gpnmb, Atp6v0a4, Gabra2, Cdk10, Rpl14, Kirrel1, Adgrd1, Camk2g, Sphk2, Csad, Ifi27, Hmbox1,
Nlrc3, Prox1, Cfap69, Slc37a4, Mag, Tal2, Timd2, Gm10401, Dnah11, Glcci1, RP23-234F23.1, Uox, Lipe, Cks2, Tspan33, Slc44a4, Slc48a1, Pierce1, Selenok, Kif9, Atp4a, Ephx3, Ldb2, Pcdha4, Rpsa,
Zfp946, Fbxw10, Marchf11, Ms4a20, Kif26a, Gm11249, Itga11, Islr, Gimap8, Plcd4, Gm5581, Lrp10, GM10038, Rhebl1, Ccdc162, Dock11, Clrn1, C4b, Zfp52, Tmem63a, Xrra1, 5830454E08Rik, Pax3, Antxr1

Down-regulated or lower (250):
6030458C11Rik, Dcc, Acan, Ackr4, Actn2, Adam1b, Adam7, Adgrl3, Afg3l2, Alcam, Aldh1a2, Alyref, Amd1, Arf4, Arhgap5, Atp2b3, Atp5f1a, Atp6-ps, Atp6ap1, Atp6v0c-ps2, B3gnt2, Bicc1, Bmp2, Cacybp, Ccdc188,
Cd163, Cd59a, Cdc37, Cdh6, Cdh7, Cdk19, Cdr1, Celf1, Cftr, Chd9, Chgb, Clpb, Clspn, Cnksr2, Cntn5, Col6a4, Cops6, Cox5a, Coxfa4, Crbn, Ctsl, Cyfip2, D7Ertd443e, Dars1, Dcaf4,
Ddx6, Dek, Dgkb, Dgkq, Dhx30, Dnajb4, Dnmbp, Dstn, Dynll2, Dynlt3, Dzank1, Eif3a, Fam135b, Fam171b, Fancb, Faxc, Fgfr1op2, Flywch1, Foxf1, Frmpd4, Fstl4, Gabarapl2, Gabrb2, Gabrd, Gabre,
Galnt13, Garem1, Gcc2, Gjc1, Gm10053, Gm10284, GM10702, Gm10941, Gm14326, Gm14391, Gm14862, Gm15459, Gm16589, Gm18609, GM20390, Gm32810, Gm44126, Gm4459, Gm45062, Gm45140, Gm4575, Gm4691, Gm5117, Gm6560, Gm6863,
Gm7336, Gm9531, Gnb3, Gpr137c, H3c4, Hinfp, Hmgb3, Hs3st3a1, Hsp90aa1, Hspa5, Hspa9, Hspd1, Hspg2, Igfbp4, Itpr1, Ivns1abp, Kcna1, Kcnab1, Kctd16, Khdrbs1, Klf9, Klhl28, Klhl3, Klhl34, Dld,
Lrp12, Lrrk2, Map2, Map3k2, Marveld2, Mc4r, Mgp, Mmachc, Mme, Mrs2, Msra, Mtmr4, Nars1, Nbea, Ndfip1, Ndufa12, Ndufv1, Nefm, Nipa1, Nono, Npy2r, Nr2c2, Nrep, Odf4, Oprk1,
Otof, Pcdh17, Pcdh9, Pcdha1, Pcdha12, Pcdhb8, Pcdhga2, Pcdhga4, Pcdhga5, Pcdhga6, Pcdhga7, Pcdhga9, Pcdhgb4, Pcdhgc5, Pde7b, Pdia3, Peg3, Pgk1, Phex, Pias1, Pip4k2a, Pja2, Pkm, Plcb1, Plk4,
Ppp1r12a, Ppp1r9a, Pptc7, Prepl, Prmt1, Prpf4b, Psma6, Ptafr, R3hdm1, Rab11fip2, Ran, Ranbp2, Rasgef1b, Reps2, Ric1, Snurf, Rnpc3, Rnps1-ps, Rpl4, Rps6-ps4, Sae1, Scn4b, Sdha, Sertad4b, Sesn3,
Wbp4, Sgk3, Sgtb, Sh3kbp1, Skil, Slc24a4, Slc25a1, Slc2a13, Slc32a1, Sorbs1, Spats2l, Spmap2, Sprtn, Srp54a, Srsf5, St8sia3, St8sia6, Stau2, Steep1, Stk24, Suclg1, Swi5, Taco1, Tatdn2, Tenm1,
Thsd7a, Timm23, Tlk1, Tlr7, Tmem239, Tmem254, Tmem267, Tomm6, Tpi1, Trim23, Trim37, Tspyl1, Ubqln1, Usp19, Vmn2r27, Vps13b, Wasl, Ylpm1, Zbed6, Zbtb37, Zbtb8a, Zfp109, Zgpat, Zmat2, Zyg11b

Gene set: Medium Spiny Neurons Bachd GSE103341 1
Study: GSE103341
